CPC014 NPC 24H-p0030-10.0
Homo sapiens, Enrichr library LINCS L1000 Chem Pert

Set type: genes differentially expressed after treatment with a drug or compound
Resource: https://clue.io/

Up-regulated or higher (87):
- CTBP2 (C-terminal binding protein 2)
- TBX10 (T-box transcription factor 10)
- OCEL1 (occludin/ELL domain containing 1)
- NR0B1 (nuclear receptor subfamily 0 group B member 1)
- CTRB2 (chymotrypsinogen B2)
- FERMT2 (FERM domain containing kindlin 2)
- IL6ST (interleukin 6 cytokine family signal transducer)
- INVS (inversin)
- ARHGAP19 (Rho GTPase activating protein 19)
- CD81 (CD81 molecule)
- PTH (parathyroid hormone)
- AKAP13 (A-kinase anchoring protein 13)
- ARHGAP22 (Rho GTPase activating protein 22)
- BRD3OS (BRD3 opposite strand)
- NUDT9 (nudix hydrolase 9)
- KRT84 (keratin 84)
- SLC30A10 (solute carrier family 30 member 10)
- MTCL1 (microtubule crosslinking factor 1)
- CLN3 (CLN3 lysosomal/endosomal transmembrane protein, battenin)
- ANKRD12 (ankyrin repeat domain 12)
- PRDX6 (peroxiredoxin 6)
- MBNL1 (muscleblind like splicing regulator 1)
- SQLE (squalene epoxidase)
- SPINK2 (serine peptidase inhibitor Kazal type 2)
- HADHA (hydroxyacyl-CoA dehydrogenase trifunctional multienzyme complex subunit alpha)
- TAFAZZIN (tafazzin, phospholipid-lysophospholipid transacylase)
- ITGA2B (integrin subunit alpha 2b)
- IL17RB (interleukin 17 receptor B)
- ZNF10 (zinc finger protein 10)
- SLC29A1 (solute carrier family 29 member 1 (Augustine blood group))
- DICER1 (dicer 1, ribonuclease III)
- FLNA (filamin A)
- KIF15 (kinesin family member 15)
- MVB12B (multivesicular body subunit 12B)
- SRC (SRC proto-oncogene, non-receptor tyrosine kinase)
- CCP110 (centriolar coiled-coil protein 110)
- DDX31 (DEAD-box helicase 31)
- EP300 (EP300 lysine acetyltransferase)
- CLCNKB (chloride voltage-gated channel Kb)
- CSK (C-terminal Src kinase)
- IPPK (inositol-pentakisphosphate 2-kinase)
- VEGFA (vascular endothelial growth factor A)
- GFI1 (growth factor independent 1 transcriptional repressor)
- GNL3L (G protein nucleolar 3 like)
- AQP7 (aquaporin 7)
- BEX4 (brain expressed X-linked 4)
- GNAT1 (G protein subunit alpha transducin 1)
- XK (X-linked Kx blood group antigen, Kell and VPS13A binding protein)
- KDM5B (lysine demethylase 5B)
- GOLPH3 (golgi phosphoprotein 3)
- NRP2 (neuropilin 2)
- TBC1D1 (TBC1 domain family member 1)
- CDC42EP4 (CDC42 effector protein 4)
- BRAP (BRCA1 associated protein)
- ABCC5 (ATP binding cassette subfamily C member 5)
- PIP4K2A (phosphatidylinositol-5-phosphate 4-kinase type 2 alpha)
- PIP (prolactin induced protein)
- AFG3L2 (AFG3 like matrix AAA peptidase subunit 2)
- PDGFRL (platelet derived growth factor receptor like)
- HUS1 (HUS1 checkpoint clamp component)
- ITGBL1 (integrin subunit beta like 1)
- MDN1 (midasin AAA ATPase 1)
- COL4A3 (collagen type IV alpha 3 chain)
- KIAA0319 (KIAA0319)
- COMMD8 (COMM domain containing 8)
- CYP2R1 (cytochrome P450 family 2 subfamily R member 1)
- NR0B2 (nuclear receptor subfamily 0 group B member 2)
- GSAP (gamma-secretase activating protein)
- KCNJ3 (potassium inwardly rectifying channel subfamily J member 3)
- PLA2G2E (phospholipase A2 group IIE)
- MLNR (motilin receptor)
- ITIH3 (inter-alpha-trypsin inhibitor heavy chain 3)
- NRXN2 (neurexin 2)
- UBR7 (ubiquitin protein ligase E3 component n-recognin 7)
- ADD3 (adducin 3)
- PLXDC1 (plexin domain containing 1)
- PLSCR2 (phospholipid scramblase 2)
- ADRA2A (adrenoceptor alpha 2A)
- KLHL27 (kelch like family member 27)
- GRHPR (glyoxylate and hydroxypyruvate reductase)
- AAGAB (alpha and gamma adaptin binding protein)
- PTPN21 (protein tyrosine phosphatase non-receptor type 21)
- DERA (deoxyribose-phosphate aldolase)
- CD244 (CD244 molecule)
- ITGA5 (integrin subunit alpha 5)
- ORC1 (origin recognition complex subunit 1)
- POLDIP2 (DNA polymerase delta interacting protein 2)

Down-regulated or lower (120):
- ABCC3 (ATP binding cassette subfamily C member 3)
- ABHD6 (abhydrolase domain containing 6, acylglycerol lipase)
- ABLIM1 (actin binding LIM protein 1)
- ACTB (actin beta)
- ADCY2 (adenylate cyclase 2)
- AKT1 (AKT serine/threonine kinase 1)
- ALDH18A1 (aldehyde dehydrogenase 18 family member A1)
- ALDH7A1 (aldehyde dehydrogenase 7 family member A1)
- AMACR (alpha-methylacyl-CoA racemase)
- APOC4 (apolipoprotein C4)
- APPBP2 (amyloid beta precursor protein binding protein 2)
- APRT (adenine phosphoribosyltransferase)
- ARHGAP25 (Rho GTPase activating protein 25)
- ARHGAP28 (Rho GTPase activating protein 28)
- ASGR2 (asialoglycoprotein receptor 2)
- ATP8B2 (ATPase phospholipid transporting 8B2)
- ATXN7L1 (ataxin 7 like 1)
- B9D2 (B9 domain containing 2)
- BAD (BCL2 associated agonist of cell death)
- BHLHE40 (basic helix-loop-helix family member e40)
- BID (BH3 interacting domain death agonist)
- BMP1 (bone morphogenetic protein 1)
- C1GALT1 (core 1 synthase, glycoprotein-N-acetylgalactosamine 3-beta-galactosyltransferase 1)
- CA12 (carbonic anhydrase 12)
- CA4 (carbonic anhydrase 4)
- CADM4 (cell adhesion molecule 4)
- CALM3 (calmodulin 3)
- CALR (calreticulin)
- CAMKK2 (calcium/calmodulin dependent protein kinase kinase 2)
- CAP2 (cyclase associated actin cytoskeleton regulatory protein 2)
- CAPRIN2 (caprin family member 2)
- CASP2 (caspase 2)
- CCDC33 (coiled-coil domain containing 33)
- CCDC40 (coiled-coil domain 40 molecular ruler complex subunit)
- CCDC81 (coiled-coil domain containing 81)
- CCL18 (C-C motif chemokine ligand 18)
- CD164 (CD164 molecule)
- CD27 (CD27 molecule)
- CD7 (CD7 molecule)
- CDC25A (cell division cycle 25A)
- CDK2 (cyclin dependent kinase 2)
- CDKN2D (cyclin dependent kinase inhibitor 2D)
- CEBPE (CCAAT enhancer binding protein epsilon)
- CENPN (centromere protein N)
- CEP83 (centrosomal protein 83)
- CIB2 (calcium and integrin binding family member 2)
- CLSTN1 (calsyntenin 1)
- CNOT4 (CCR4-NOT transcription complex subunit 4)
- CNTLN (centlein)
- COL10A1 (collagen type X alpha 1 chain)
- COL16A1 (collagen type XVI alpha 1 chain)
- CORO1A (coronin 1A)
- CRYBB1 (crystallin beta B1)
- CRYBB2P1 (crystallin beta B2 pseudogene 1)
- CRYGC (crystallin gamma C)
- CYP1A1 (cytochrome P450 family 1 subfamily A member 1)
- CYP1B1 (cytochrome P450 family 1 subfamily B member 1)
- DCP1A (decapping mRNA 1A)
- DCUN1D4 (defective in cullin neddylation 1 domain containing 4)
- DFFB (DNA fragmentation factor subunit beta)
- DHRS2 (dehydrogenase/reductase 2)
- DNAJC9 (DnaJ heat shock protein family (Hsp40) member C9)
- DTNB (dystrobrevin beta)
- DYRK1B (dual specificity tyrosine phosphorylation regulated kinase 1B)
- ECPAS (Ecm29 proteasome adaptor and scaffold)
- EIF2B2 (eukaryotic translation initiation factor 2B subunit beta)
- ELP5 (elongator acetyltransferase complex subunit 5)
- ENGASE (endo-beta-N-acetylglucosaminidase)
- EPM2AIP1 (EPM2A interacting protein 1)
- EPN1 (epsin 1)
- EPS8 (EGFR pathway substrate 8, signaling adaptor)
- EPX (eosinophil peroxidase)
- ERBB2 (erb-b2 receptor tyrosine kinase 2)
- ESRRA (estrogen related receptor alpha)
- FAM149B1 (family with sequence similarity 149 member B1)
- FAM153A (family with sequence similarity 153 member A)
- FBN2 (fibrillin 2)
- FBXL12 (F-box and leucine rich repeat protein 12)
- FOLH1 (folate hydrolase 1)
- GABRR2 (gamma-aminobutyric acid type A receptor subunit rho2)
- GATA4 (GATA binding protein 4)
- GFRA2 (GDNF family receptor alpha 2)
- GRN (granulin precursor)
- GTF3A (general transcription factor IIIA)
- HDAC6 (histone deacetylase 6)
- HFE (homeostatic iron regulator)
- HGFAC (HGF activator)
- HNRNPA3 (heterogeneous nuclear ribonucleoprotein A3)
- IGFBP1 (insulin like growth factor binding protein 1)
- IKBKE (inhibitor of nuclear factor kappa B kinase subunit epsilon)
- ITGB3 (integrin subunit beta 3)
- KIAA0319L (KIAA0319 like)
- KIFBP (kinesin family binding protein)
- LINC00652 (long independently transcribed non-coding RNA 652)
- LSR (lipolysis stimulated lipoprotein receptor)
- NAXD (NAD(P)HX dehydratase)
- NGRN (neugrin, neurite outgrowth associated)
- NPBWR2 (neuropeptides B and W receptor 2)
- NR2F6 (nuclear receptor subfamily 2 group F member 6)
- NRIP1 (nuclear receptor interacting protein 1)
- NTRK2 (neurotrophic receptor tyrosine kinase 2)
- PGRMC1 (progesterone receptor membrane component 1)
- PMPCA (peptidase, mitochondrial processing subunit alpha)
- PNLIPRP2 (pancreatic lipase related protein 2 (gene/pseudogene))
- PRDM16 (PR/SET domain 16)
- PRKACA (protein kinase cAMP-activated catalytic subunit alpha)
- PSMD2 (proteasome 26S subunit ubiquitin receptor, non-ATPase 2)
- PTK2 (protein tyrosine kinase 2)
- PUF60 (poly(U) binding splicing factor 60)
- QTMAN (queuosine-tRNA mannosyltransferase)
- RAB27A (RAB27A, member RAS oncogene family)
- RARB (retinoic acid receptor beta)
- RETREG2 (reticulophagy regulator family member 2)
- RITA1 (RBPJ interacting and tubulin associated 1)
- SLC35F6 (solute carrier family 35 member F6)
- SRC (SRC proto-oncogene, non-receptor tyrosine kinase)
- ST3GAL6 (ST3 beta-galactoside alpha-2,3-sialyltransferase 6)
- STAT5B (signal transducer and activator of transcription 5B)
- TGFBR2 (transforming growth factor beta receptor 2)
- ZNF821 (zinc finger protein 821)
